Organism: Homo sapiens
Source: Enrichr library LINCS L1000 Chem Pert
Set type: genes differentially expressed after treatment with a drug or compound
Resource: https://clue.io/

Up-regulated or higher (124):
- SOX11 (SRY-box transcription factor 11)
- ZNF862 (zinc finger protein 862)
- MELK (maternal embryonic leucine zipper kinase)
- CCDC33 (coiled-coil domain containing 33)
- TNFAIP8 (TNF alpha induced protein 8)
- CYP2A6 (cytochrome P450 family 2 subfamily A member 6)
- ST6GALNAC2 (ST6 N-acetylgalactosaminide alpha-2,6-sialyltransferase 2)
- CUL5 (cullin 5)
- ITGB6 (integrin subunit beta 6)
- CCNA2 (cyclin A2)
- NR1H2 (nuclear receptor subfamily 1 group H member 2)
- VPS26C (VPS26 endosomal protein sorting factor C)
- APBB2 (amyloid beta precursor protein binding family B member 2)
- COCH (cochlin)
- RAD50 (RAD50 double strand break repair protein)
- SFN (stratifin)
- MYL9 (myosin light chain 9)
- FZD9 (frizzled class receptor 9)
- CNTN5 (contactin 5)
- ATP2A3 (ATPase sarcoplasmic/endoplasmic reticulum Ca2+ transporting 3)
- CEBPE (CCAAT enhancer binding protein epsilon)
- ZKSCAN4 (zinc finger with KRAB and SCAN domains 4)
- NPEPL1 (aminopeptidase like 1)
- TAX1BP1 (Tax1 binding protein 1)
- HSPH1 (heat shock protein family H (Hsp110) member 1)
- AP3S2 (adaptor related protein complex 3 subunit sigma 2)
- GREM1 (gremlin 1, DAN family BMP antagonist)
- SPACA9 (sperm acrosome associated 9)
- BLNK (B cell linker)
- ARHGEF5 (Rho guanine nucleotide exchange factor 5)
- ARHGAP6 (Rho GTPase activating protein 6)
- DCAF11 (DDB1 and CUL4 associated factor 11)
- CNKSR1 (connector enhancer of kinase suppressor of Ras 1)
- AK2 (adenylate kinase 2)
- PKLR (pyruvate kinase L/R)
- FZR1 (fizzy and cell division cycle 20 related 1)
- ARHGAP33 (Rho GTPase activating protein 33)
- TCFL5 (transcription factor like 5)
- APRT (adenine phosphoribosyltransferase)
- CFAP410 (cilia and flagella associated protein 410)
- PRMT1 (protein arginine methyltransferase 1)
- CYSLTR2 (cysteinyl leukotriene receptor 2)
- GPC4 (glypican 4)
- AGXT (alanine--glyoxylate aminotransferase)
- CDC14B (cell division cycle 14B)
- ZNF821 (zinc finger protein 821)
- PKP3 (plakophilin 3)
- CD40 (CD40 molecule)
- KCNJ12 (potassium inwardly rectifying channel subfamily J member 12)
- ERG28 (ergosterol biosynthesis 28 homolog)
- GREM2 (gremlin 2, DAN family BMP antagonist)
- CEACAM6 (CEA cell adhesion molecule 6)
- MTHFR (methylenetetrahydrofolate reductase)
- BIN3 (bridging integrator 3)
- RFC5 (replication factor C subunit 5)
- GADD45A (growth arrest and DNA damage inducible alpha)
- BAZ2A (bromodomain adjacent to zinc finger domain 2A)
- ITIH4 (inter-alpha-trypsin inhibitor heavy chain 4)
- WNT7A (Wnt family member 7A)
- TCF12 (transcription factor 12)
- PPP2R5D (protein phosphatase 2 regulatory subunit B'delta)
- TOR1A (torsin family 1 member A)
- PRKCI (protein kinase C iota)
- PPIA (peptidylprolyl isomerase A)
- ASCC3 (activating signal cointegrator 1 complex subunit 3)
- CRISP3 (cysteine rich secretory protein 3)
- PGM1 (phosphoglucomutase 1)
- ALPG (alkaline phosphatase, germ cell)
- VCAM1 (vascular cell adhesion molecule 1)
- CENPC (centromere protein C)
- ERBB3 (erb-b2 receptor tyrosine kinase 3)
- XBP1 (X-box binding protein 1)
- REEP4 (receptor accessory protein 4)
- CLN5 (CLN5 lysosomal BMP synthase)
- BBIP1 (BBSome interacting protein 1)
- CRLF1 (cytokine receptor like factor 1)
- DCTN5 (dynactin subunit 5)
- KLHL20 (kelch like family member 20)
- CALY (calcyon neuron specific vesicular protein)
- TAF1A (TATA-box binding protein associated factor, RNA polymerase I subunit A)
- MPP3 (MAGUK p55 scaffold protein 3)
- AGPAT1 (1-acylglycerol-3-phosphate O-acyltransferase 1)
- HESX1 (HESX homeobox 1)
- TMEM267 (transmembrane protein 267)
- FAM163A (family with sequence similarity 163 member A)
- COX7A2 (cytochrome c oxidase subunit 7A2)
- MYO1F (myosin IF)
- GPER1 (G protein-coupled estrogen receptor 1)
- COMT (catechol-O-methyltransferase)
- LYRM1 (LYR motif containing 1)
- WSB2 (WD repeat and SOCS box containing 2)
- RPA1 (replication protein A1)
- DEFB126 (defensin beta 126)
- APOBEC3G (apolipoprotein B mRNA editing enzyme catalytic subunit 3G)
- FAM234B (family with sequence similarity 234 member B)
- ITGB5 (integrin subunit beta 5)
- MSH6 (mutS homolog 6)
- SUGCT (succinyl-CoA:glutarate-CoA transferase)
- DENR (density regulated re-initiation and release factor)
- IGHM (immunoglobulin heavy constant mu)
- BLOC1S1 (biogenesis of lysosomal organelles complex 1 subunit 1)
- EGFR (epidermal growth factor receptor)
- PPIG (peptidylprolyl isomerase G)
- EML3 (EMAP like 3)
- CCNF (cyclin F)
- MRM1 (mitochondrial rRNA methyltransferase 1)
- PRDM5 (PR/SET domain 5)
- GPR37 (G protein-coupled receptor 37)
- ARL2BP (ARF like GTPase 2 binding protein)
- CAPN10 (calpain 10)
- DNAH6 (dynein axonemal heavy chain 6)
- ADCK2 (aarF domain containing kinase 2)
- CAPN1 (calpain 1)
- MRPL12 (mitochondrial ribosomal protein L12)
- DLGAP2 (DLG associated protein 2)
- SPAG7 (sperm associated antigen 7)
- CLEC4A (C-type lectin domain family 4 member A)
- QTGAL (queuosine-tRNA galactosyltransferase)
- ITGA2B (integrin subunit alpha 2b)
- ZCCHC24 (zinc finger CCHC-type containing 24)
- GNAI2 (G protein subunit alpha i2)
- CSNK2A1 (casein kinase 2 alpha 1)
- SMC1A (structural maintenance of chromosomes 1A)
- LDB1 (LIM domain binding 1)

Down-regulated or lower (100):
ADAMTS8 ZNF443 ATP2C1 E2F1 ADRB2 CCL18 SLC5A6 PIK3C2B GRM2 ADH5 CTTN ZNF10 CDK17 ABLIM1 RBM15B ERLIN1 CENPS SMYD3 HTR5A NHLRC2 CEP97 PLS1 ASRGL1 NTRK2 CDC14B
ERAL1 HNRNPF NPRL2 EHMT1 FAM149B1 RFX5 EPHA7 AVEN HOMER3 RAP2A IQSEC3 HLA-DMA AMDHD2 GHR RPS6KA1 KIR3DL1 LAMA3 EIF2B2 PSMB1 BZW1 NIPSNAP2 SMNDC1 DPP6 GART CD28
DCAF8 C11orf71 CCL5 CLDN18 CDHR1 ATP6V1D ZMYM2 CALD1 GOSR2 CDC40 HDGFL3 SLC25A5 CXCR5 PLEKHH3 ELAVL4 TCP11L1 BHLHE40 CHMP6 GPATCH1 C14orf93 APC2 GRN HUWE1 SH3BP5 ATP2B2
BID NALF1 RFC2 GNAT1 TDRD3 UBE2L6 FKBP4 ABCB6 PMVK CD320 COPZ2 NRF1 ARL4D FGF5 LDAH LINC00115 ENPP1 ADK APOOL EPS8L2 CROCC KXD1 PRKACA PROM1 RRP8

Gene set: CPC014 ASC 24H-p0030-10.0
